Circrna-Sequencing GSE92322 1
Homo sapiens, Enrichr library RNAseq Automatic GEO Signatures Human

Study: GSE92322
Set type: genes differentially expressed between conditions of a GEO RNA-seq study

Up-regulated or higher (250):
STXBP1, PSD, NTRK2, SPTBN1, IQSEC1, KIF1A, HNRNPC, DYNLL2, SARAF, TLE5, USP22, PHACTR1, MFN2, ABR, CADM3, ABLIM1, ARF3, PTK2B, ASH1L, NPTXR, PI4KA, TUB, PRKCE, KIF5C, DKK3,
SMARCC2, RIMS3, GPI, ARNT2, CAMK2B, PPP2R2C, GRIN2A, DTNA, CASKIN1, EEF2, TNPO2, USP11, ATP6V0A1, RPL13A, SYP, PRPF8, RPL7A, SNRPN, ALDOA, RAPGEF5, SEPTIN5, SRRM2, EIF4H, TRIO, JPH4,
KCNMA1, KIF3C, ADGRB1, HYOU1, AHCYL1, MYO5A, DYNC1H1, CSRP1, CCAR2, DDX5, PINK1, CAMKV, ENO1, YWHAG, MAT2A, CACNA1B, NFE2L1, RBFOX2, CLSTN1, L1CAM, PDGFRB, HSPA12A, LONRF2, JPH3, MOAP1,
PURA, SON, CDK5R1, ARHGAP32, ATXN1, ATP1A2, CLSTN3, GNAS, GDI1, SNN, ADCY1, NDRG4, SCD, SYNGR1, DLG4, HNRNPK, CALM1, THY1, HECTD4, TSPYL1, LRP4, GNB1, DNAJC5, TPI1, HIVEP2,
SLC1A3, SV2A, TSC22D1, CAMK1D, MAPK8IP3, TSPOAP1, DNM1, SFPQ, GRIN1, PRKCB, DPYSL2, FMN2, PPP1R16B, SLC1A2, PNMA8A, ANK2, HERC1, ASTN1, MAP1A, PEBP1, MPRIP, SORL1, PEG3, AQP4, MAPT,
MTCH1, AGAP2, ALDOC, MAP2, BSCL2, TOLLIP, KIAA0513, IQSEC2, CLIP3, RAB3A, CPLX2, ADGRL1, SORT1, SPTAN1, DDX17, SLC12A5, DOCK3, ATRNL1, DNAJC6, ATP9A, OLFM1, AKT3, PTPRN, GABBR1, NUDT3,
HUWE1, PACSIN1, LMTK2, UNC13A, FAM168A, SLC6A1, KIF5A, PNMA8B, GLUL, LARP1, CYFIP2, AP2M1, TMBIM6, RAB11FIP4, MYL6, FAM168B, EIF4G2, SIRPA, PHYHIP, IDS, APBA2, C14orf132, GABBR2, MTURN, NCAM1,
SYN1, ATCAY, RAB6B, RTN3, ARHGAP21, UBQLN1, CAMKK2, MACF1, ENO2, SCRN1, SPTBN2, FAIM2, GAS7, UBR4, RPL10, ADAR, TSPYL4, PRKAR1B, PDE2A, KCNQ2, CHD5, NEFL, NISCH, SEPTIN8, AP3D1,
ENC1, SYT13, DCTN1, NGEF, SEPTIN3, SNAP91, CALM3, ATP1A1, AHNAK, PRRC2B, HDLBP, RTN1, TGOLN2, EPB41L1, RHOBTB2, NOMO1, NDRG2, ATP2B2, ATP1A3, TULP4, RPS11, GABARAPL1, RP11-162P23.2, AARS1, WNK2,
MAST3, ZNF460, BSN, GAPDH, DGKZ, PNMA2, BCL2L2, RBFOX1, GFOD1, ACO2, EEF1A1, MADD, TRIM9, PPP2R1A, SYT11, CAMK2A, SV2B, PRNP, ACTG1, PIP4K2B, PLXNA2, PTPRN2, RP5-1187M17.10, BSG, THRA

Down-regulated or lower (250):
ADH4 ELOC TPTEP1 ZNF333 GABRP CR1 RPAP2 ADI1 TFPI HLA-L ACSM3 ARHGAP28 EIF4E CYP27C1 WDR89 C4BPB OLA1P3 SPEF2 LRRK1 TMPRSS4 CFAP69 RP11-402K9.1 DNAH11 SPTLC3 IQCF3
KCNK6 HHLA1 VCF2 VGLL3 CALHM5 ZNF471 RP11-307A17.2 RP11-74M13.4 CLN5 CCDC169 ZNF675 SFT2D3 ABCA13 OR2A9P CYP4F8 ABCA9 KCNE4 XRCC2 TOGARAM2 POU2AF1 MRPS5 SCIN MUC12 TCAF2 B4GALT4
NXNL2 ABI3BP TIGD1 INO80C LCLAT1 ZNF480 LEPROTL1 CASP10 INTU WTIP NME7 ZNF200 IGFL4 GADL1 OR6B1 ALG11 KCNJ15 TEX35 CTD-2311M21.2 ADAMTSL3 PPP5D1P HTRA4 CASP4 CAPS2 TMEM255B
HNRNPA1P54 GNRHR2 PPIAL4G CCDC30 MOSPD2 TMED3 MACC1 C1QTNF6 CMSS1 SBSPON RPS4XP5 ADAM32 FGF13 TTC34 SRD5A1 HMCN1 NUDT9 DLEU1 NOPCHAP1 DYNAP CCDC125 FOXD4L5 FAM111B CYP2C9 ARHGAP15
OR11A1 CYB5R4 SFTPB DDX60L MMS22L PLEKHA4 DELEC1 TRAPPC3L EFHC1 WFDC11 STEAP4 ZNF780A POLR1HASP IYD RP11-749H20.3 MTRFR POTEC KIR3DX1 STK33 EPPIN AKR1B15 KLRD1 GPRC5A FAM228B AC009299.4
PRDM7 ABO CYP3A5 MAB21L4 DNAJC10 SULT1B1 GALR1 KIAA2012 ASTN2 ATXN3 KLF8 RPL3L CPN2 FBXO15 GSTM2 LECT2 ACSM2A ERVW-1 RP11-10O17.1 PATE4 UTS2B TEX9 SLFN12L CCDC90B LINC00680
ATP10B ADGRE2 NUPR1 ZNF585A PTGR1 CD163 CHMP1B2P CTSC ZNF37A SOD2 AP002962.1 ANKRD20A19P HTN1 TSKU AC008072.1 PGBD2 CTCFL ZNHIT3 MTAP ASB4 DDHD1 HERC2P4 GSTO2 RASEF FCRL5
SLC27A5 EPB41L4A MYOM3 ANKLE1 GOLGA2P5 MPP4 FYB2 SPATA6L XAF1 TPH2 PRSS23 PUS7L ALPK1 FPGT-TNNI3K POTEI LPAL2 AL023806.1 PCDHA4 MIPOL1 RBM47 TMEM212 WHAMMP3 SP100 BET1 CEP43
MX2 HOXB13 LIPG RTKN2 ZNF670-ZNF695 PIGP ADGRF1 CFLAR HTN3 ZSCAN30 APOL4 SHC4 LDHAL6CP SLC14A2 CCDC122 GBP4 KYNU MS4A6A ZDHHC15 ANKEF1 ZNF562 NIBAN3 HSD17B2 RP11-169L17.3 FRK
FAM221A B4GALNT2 ABCC13 CTC-327F10.1 CFAP251 SUMF1 CLEC4E MYLK3 DIPK2B ELF3 HPSE KIAA1328 CYB5R5 TMC2 LINC02898 HELB CHP2 TMEM182 IL1RAP SCGB3A2 RP11-526A4.1 RP11-455G16.1 NABP1 GINS3 RP11-9J18.1
